# phenethyl-isothiocyanate

Organism: Homo sapiens
Source: Harmonizome dataset LINCS L1000 CMAP Chemical Perturbation Consensus Signatures
Set type: small molecule perturbation
Association: gene-small molecule associations by differential expression of gene following small molecule perturbation
Measurement: gene expression by L1000 assay

Increased expression (1):
- HMOX1 (heme oxygenase 1)
